Organism: Homo sapiens
Source: Enrichr library Sciplex Drug Perturbation Signatures 2025
Set type: genes differentially expressed after treatment with a drug or compound
Resource: https://jaspar.elixir.no/

Up-regulated or higher (499):
AAK1, ABCB8, ABCC1, ABHD12, ABI1, ACBD3, ACD, ACTR10, ACTR1A, ACTR3, ACVR1, ADAMTS14, ADGRL1, AFDN, AFG2A, AGAP1, AHNAK, AK2, ALDH18A1, ALG8, ANKFY1, ANKIB1, ANKRD11, ANKRD17, ARF1,
ARHGAP12, ARHGAP18, ARHGAP42, ARHGEF6, ARID1B, ARID3A, ARID4B, ARMC8, ASCC3, ASXL2, ATAD3B, ATF6, ATP13A3, ATP1A4, ATP6V1A, AXIN1, BAZ2A, BCL2L12, BCR, BID, BLTP3A, BNIP3L, BRCA2, BRI3BP, BSG,
BTF3L4, CALR, CALU, CAMKK2, CAMKMT, CAND1, CANX, CAP1, CASP8AP2, CCDC12, CCDC91, CCND2, CCND3, CCNI, CCT2, CCT4, CDC16, CDC45, CDKAL1, CDV3, CHCHD2, CHMP1A, CLASP2, CNKSR3, CNTNAP2,
COA1, COMT, COX4I1, CPQ, CTNNB1, CUX1, CWC27, CYCS, CYRIB, DCAF10, DCLRE1C, DDX17, DDX56, DDX6, DGCR2, DHRS3, DHX37, DHX57, DIAPH3, DIS3, DLG5, DNAJB6, DNMT1, DOCK2, DUS2,
DYNC2I2, E2F3, E2F7, ECE1, EEA1, EEF2, EGFL7, EIF2B3, EIF3D, EIF3H, EIF3I, EIF3L, EIF4G2, ELOVL5, ELOVL7, EMC3, ENO1, ENOSF1, EPC1, EXOC2, EXOC4, EXOC6, EXOC6B, FAM174B, FAM193A,
FAM193B, FASN, FBXL12, FBXL13, FBXO11, FBXO31, FBXO9, FBXW2, FDFT1, FGFR1OP2, FLNA, FNDC3B, FOXK1, FTH1, FTL, FXYD5, GAB2, GART, GBE1, GEN1, GFPT1, GGA2, GLG1, GMPS, GOLGB1,
GOLIM4, GON4L, GPC5, GPD2, GPN3, GPR107, GPR158, GRAMD1A, GRB10, GSPT1, GSTCD, GSTP1, GTPBP2, GUSB, HBG1, HELZ, HIC2, HIPK2, HIRA, HMGA1, HNRNPA1, HNRNPR, HSP90AB1, HSPB1, HSPD1,
IDH2, IGF2BP1, IGF2R, IGSF1, ILRUN, IMMP2L, INVS, ITGA5, JMJD1C, JPT2, KDM3A, KDM4C, KIAA0232, KIAA0319L, KIF13A, KIF2A, KLF6, KLHDC10, KLHL20, KLHL27, KLHL5, KMT2C, KPNA6, LARP1B, LARP4B,
LCOR, LDHA, LDLR, LDLRAD3, LIMS1, LIN9, LITAF, LMAN1, LMNA, LMTK2, LNPK, LONP1, LRCH3, LRP10, LSR, MACO1, MAD1L1, MAN1A1, MAP2K7, MAP3K20, MAP4K3, MAP7D1, MAPK1IP1L, MAPKAPK2, MBTD1,
MCM3, MED15, MED4, MEF2A, MEF2C, MEIS2, MFSD12, MGRN1, MIA2, MINDY2, MLLT10, MMAB, MMS22L, MRPL20, MRPS27, MRTFA, MTCH2, MTDH, MTHFD1, MTHFR, MTRR, MYH9, N4BP2, NAA25, NACA,
NAMPT, NCOA1, NCOA6, NCOR2, NDC1, NDUFB9, NEDD4L, NELFE, NIPBL, NIPSNAP2, NLK, NME1, NOM1, NOSIP, NPEPPS, NR2F2, NR3C1, NR6A1, NRXN1, NRXN3, NSD3, NSUN4, NT5DC2, NUDT3, NUP62,
ODR4, OGA, P2RX1, PABPC1, PARD3B, PCM1, PDE4A, PDIA3, PDLIM7, PDS5A, PDXK, PEX13, PGK1, PHGDH, PHTF2, PITHD1, PLIN4, PLOD3, PMEPA1, POLR2E, POMT1, POTEF, PPFIA1, PPP1CA, PPP3CB,
PRKAR2B, PRKCA, PRKRIP1, PSMB3, PSMB7, PSMD13, PSME3IP1, PTBP1, PTK2B, PTPN1, PTPN12, QSER1, R3HDM2, RAB40C, RACK1, RAD17, RAD18, RAI14, RAPGEF1, RBM15, RBM39, RBMX, RBPJ, RBSN, RFWD3,
RHAG, RHOBTB3, RIC8B, RICTOR, RILPL1, RLF, RNF10, RNF168, RNF24, RPL10A, RPL15, RPL3, RPL35A, RPL4, RPL5, RPLP1, RPS11, RPS14, RPS2, RPS20, RPS3, RPS6, RPSA, RRBP1, RSF1,
RSU1, SAMD1, SAR1A, SBNO1, SCAF4, SCN9A, SDC3, SEC31A, SEC61A1, SELENOI, SEPTIN6, SERPINE1, SERTAD2, SESN2, SET, SF3B1, SFPQ, SHLD2, SIK2, SIMC1, SIPA1L1, SKI, SLA2, SLC1A5, SLC25A1,
SLC25A16, SLC25A25, SLC25A37, SLC25A5, SLC2A1, SLC2A13, SLC2A3, SLC30A9, SLC35F5, SLC36A1, SLC38A2, SLC38A5, SLC39A14, SLC7A11, SLTM, SMARCC1, SMARCC2, SMYD3, SNRNP200, SNTB2, SNX9, SOD1, SON, SPAG9, SPATS2,
SPTBN1, SQSTM1, SREBF2, SRPK1, SSB, STAT5A, STAU2, STON2, STT3B, SUCLG2, SUMF1, TAF3, TANK, TAPBP, TARBP1, TBC1D31, TCEANC2, TCF25, TET1, TEX10, TFB2M, TFRC, THADA, THOC2, THRAP3,
TKT, TLK1, TLK2, TM9SF3, TMEM120B, TMEM242, TMEM87A, TMT1A, TMTC3, TNPO1, TNPO3, TOMM40, TOP6BL, TPM4, TPST2, TRA2A, TRAF6, TRIM14, TRIM33, TRIP12, TRMU, TRPC1, TTC28, TTL, TXNDC11,
TXNDC12, TXNIP, TYK2, TYW1B, UBAC2, UBB, UBE2B, UBE4B, UBR5, UBTF, UBXN7, UCHL5, ULK4, UNK, UPF1, UPF3A, UQCC1, USP33, USP6NL, USP8, VCL, VDAC2, VPS13B, VPS53, VTA1,
WAPL, WASHC4, WDR4, WSB1, WWC2, XRRA1, YARS1, YDJC, YIF1B, YTHDF2, YTHDF3, ZC3H18, ZC3HAV1, ZCCHC10, ZCCHC7, ZER1, ZFAND3, ZFC3H1, ZMYM2, ZNF107, ZNF146, ZNF207, ZNF33A, ZNF385A

Down-regulated or lower (500):
AARS1, ABCC5, ABHD3, ABL1, ACACA, ACADM, ACER3, ACSM3, ACTN1, ACTR2, ADAMTS3, ADARB1, ADGRE2, ADGRV1, AFF1, AHCYL2, AKIRIN1, ANAPC5, ANKS1A, ANLN, ANO6, ANTXR2, AOPEP, ARHGAP24, ARL15,
ASCC2, ASPM, ATF7IP2, ATG10, ATG7, ATP1B3, ATP2A3, ATP6V0E1, AURKA, AZIN1, B4GALT5, BAZ1B, BAZ2B, BCAS3, BICRAL, BLTP2, BMP2K, BRAF, BRIP1, BTBD7, BUB1, CAPN2, CAPZB, CBFB, CBL,
CCDC57, CCNF, CCNT1, CDC14A, CDC25C, CDC27, CDC42BPA, CDC5L, CDCA2, CDIN1, CDK12, CDK19, CDS2, CELF2, CENPE, CENPF, CENPP, CEP135, CEP170, CEP85, CLEC16A, CLIC4, CLINT1, CLOCK, CLPTM1,
CLYBL, CNOT2, CNOT4, COMMD10, CORO1C, CR1L, CREB5, CREBBP, CRLS1, CRPPA, CTDSPL, CTDSPL2, CWC22, CYTH3, DBF4, DCAF6, DCAF7, DCAKD, DCHS2, DCTN5, DDX46, DENND1A, DIAPH1, DIP2B, DMD,
DMXL2, DNAJC6, DOCK11, DOCK8, DSCAM, DTNBP1, DYNC1H1, ECI1, EEF1D, EIF2S2, EIF4G3, ELF2, ELOVL6, ELP6, EML4, EPB41L2, EPS15, ERBIN, ESRRB, ETNK1, ETV6, EVL, EYA3, FAF1, FAM117A,
FAM120B, FAM135A, FAM13B, FAM168A, FAM222B, FANCC, FANCD2, FANCI, FANCM, FASTKD1, FBXL20, FCGR2A, FDPS, FKBP5, FLVCR1, FNBP4, FTO, GABRG3, GALNT1, GALNT5, GANAB, GAPVD1, GCLM, GDI2, GFOD1,
GIPR, GIT2, GMCL1, GNAQ, GORASP2, GOT2, GPAT4, GPATCH8, GPBP1, GPHN, GRID1, GSE1, GSK3B, GTF2E2, GTF2H1, GTF2IRD1, GYPE, H4C8, HERC1, HERC4, HIBADH, HNRNPUL1, HOMER1, HOOK2, HP1BP3,
HS2ST1, HSP90B1, HYCC2, IDI1, IGF2BP2, IGF2BP3, IKZF1, IMMP1L, IPO7, ITCH, ITFG1, ITSN2, JUND, JUP, KARS1, KAT6B, KATNA1, KATNIP, KAZN, KDM4B, KHDRBS1, KIAA0586, KIAA1958, KIF13B, KIF14,
KIF15, KIF18B, KIF2C, KIF4A, KLHL22, KLHL23, KMT2A, KNL1, KRIT1, KRT8, LCLAT1, LIMD1, LIN28B, LMBR1, LPCAT3, LRRC8B, LRSAM1, LUC7L3, MAP3K4, MAPK1, MAPKAP1, MARK4, MBNL1, MCAM, MCM4,
MCM9, MCU, MDC1, MECP2, MED13, MED13L, MED27, MEIOB, METTL8, MFSD11, MGA, MIB1, MIER1, MITF, MKI67, MOB1B, MORF4L2, MRPS25, MSH3, MSI2, MTFR1, MYLIP, MYO16, MYO9B, N4BP2L2,
NBEAL1, NCAPG2, NCKAP1, NCOA7, NDE1, NLRP1, NMD3, NMU, NOL4L, NOL9, NRDC, NRF1, NSD1, NSD2, NUCKS1, NUFIP2, NUMA1, NUP107, NUP160, NUP214, NUP98, NUSAP1, OLA1, OSBPL3, PACS1,
PAFAH1B1, PAN3, PARG, PARPBP, PCBP2, PCNT, PCSK6, PDE3B, PDIA5, PDS5B, PDSS2, PHACTR4, PHF12, PHF21A, PIF1, PIGU, PIK3CB, PIP5K1B, PITRM1, PLCB1, PLCL1, PLEKHA5, POFUT1, POLA1, POLK,
POU2F1, PPA2, PPHLN1, PPIP5K2, PPM1E, PPM1F, PPM1G, PPME1, PPP1R12A, PPP1R21, PPP1R8, PPP1R9B, PPP3CC, PPP6R3, PPTC7, PRKACB, PRKCB, PRKCSH, PRMT3, PSMA1, PSMF1, PTAR1, PTBP2, PTBP3, PTH2R,
PTPN2, PUM1, PUM3, PUS7, QRICH1, R3HDM1, RAB10, RAB11FIP1, RAB7A, RABEP1, RABGAP1L, RAD21, RANBP9, RAP1B, RB1CC1, RBFOX2, RBL1, REV3L, RFX2, RFX7, RHEB, RHOT1, RIOK1, RNASE3, RNF111,
RNF115, RNF121, RNF216, RNFT2, RORA, RPAP2, RPL11, RPS5, SAMSN1, SBF2, SCAF11, SCAP, SCARB1, SCFD2, SCLT1, SEH1L, SENP5, SENP6, SEPTIN11, SEPTIN7, SERINC3, SERINC5, SETD2, SETD5, SFTPA2,
SGMS1, SH2B3, SIK3, SLC25A2, SLC25A21, SLC25A42, SLC31A1, SLC35D1, SLC35D4, SLC45A4, SLC71A2, SLC7A5, SLC9A1, SLMAP, SMARCA4, SMARCAD1, SMIM44, SORBS1, SOX6, SP3, SPCS3, SPPL3, SPRED2, SPTLC2, SRBD1,
SSBP2, SSBP3, SSH2, STAT3, STEAP1B, STRN3, STX2, STXBP5, SUMF2, SYAP1, SYCP2L, SYNJ2, TAC4, TACC3, TAF1, TAF15, TBC1D22A, TBC1D4, TBL1X, TBL1XR1, TBX18, TCF12, TET3, TFCP2, TIMM17A,
TIMM23, TMCC1, TMED10, TMEM116, TMEM131L, TMEM135, TMEM164, TMEM41B, TMEM63B, TMPO, TNFAIP8, TNIK, TNRC18, TNRC6B, TOM1L2, TOP2A, TOP2B, TPX2, TRAP1, TRIM11, TRIM24, TRPC4AP, TRPM7, TRRAP, TSLIG1,
TSPAN5, TTC7A, TTC7B, TULP4, TUT4, TYW1, UBA6, UBE2K, UBE2L3, UBE3C, UBR1, UBR2, UBR3, URB1, USO1, USP15, USP25, USP47, USP48, UTP4, UVRAG, VPS13D, VTI1A, VWA8, WDR26,
WDR33, WDR44, WWOX, WWP1, XYLB, YES1, YIPF6, YWHAG, YWHAQ, ZBTB38, ZC3HC1, ZEB2, ZFAND6, ZFPM1, ZFPM2, ZMYM1, ZMYND8, ZNF195, ZNF326, ZNF367, ZNF398, ZNF451, ZNF518A, ZNF638, ZSCAN5A

Set: K562 AICAR 1ΜM 24H
